Organism: Homo sapiens
Source: CM4AI KOLF21J CRISPRi Gene Perturbation Atlas, Harmonizome

Up-regulated genes (204):
ACP4, ADAM8, ADAMTSL5, ADCY4, ADGRD1, ADGRE3, AGO3, AHCYL1, ALLC, ALOX5AP, ALS2, ANTXRL, ANXA8, ASCL3, ASS1, ATP13A5, AWAT2, B4GALNT1, BATF2, BAX, BDKRB1, BICRAL, C16orf78, C9orf152, CA5A,
CACNA1H, CACNG7, CALML5, CCDC198, CCDC87, CCN6, CCNA1, CCNB3, CCNI2, CD109, CD8B, CDH17, CELA3A, CEMP1, CENPQ, CHCHD1, CHI3L1, CITED1, CLDN1, CLDN9, CMTM5, COLEC10, CPHXL2, CPLX3, CSMD3,
CXCL13, CYP4A22, CYP4B1, DDX43, DES, DGAT2L6, DOCK10, DSG1, DYNLRB2, EDDM13, ERFL, ESPNL, ETNK1, ETV2, ETV7, EXOC5, FAM181B, FCER1G, FGF21, FGFBP3, GATA4, GBA3, GJA9, GOLGA8R, GOLGA8S,
GPR26, GPR61, GPR83, H2BK1, HLA-DQB1, HTT, IGFL2, IL16, IL19, INKA2, INSL4, IRX1, JAML, KCNH1, KCNJ11, KCNJ4, KCNN4, KRT17, LAMB3, LGALS4, LGI1, LOC122319696, LRCOL1, LRIT3, LRRC15,
LRRC32, LY6L, LY96, MAP3K7CL, MAPK8IP1, MARCOL, MMP12, MOV10, MTFMT, NAPRT, NAPSA, NECTIN4, NF2, NKPD1, NOTCH4, NPR3, NR1I3, NRAP, NRM, NXPE4, OLIG1, OPTC, OR2D2, OR52A5, PCDHB11,
PCDHGA7, PCMTD2, PDS5B, PHOSPHO1, PLA2G5, PMCH, POU4F1, PRG2, PRSS55, PSG8, PTGDR, QNG1, RASGRP3, RAX, RGS4, RIMBP2, RINL, RNASE6, ROPN1B, RTCA, RTL5, SACK1A, SCGB3A1, SEC31A, SELP,
SETSIP, SGMS1, SHE, SLC17A1, SLC22A16, SLC26A1, SLC39A3, SLC39A5, SLC45A2, SLC6A2, SLC6A4, SLITRK1, SNTN, SPAG11B, SPATA31G1, SPDEF, SPINT2, SPMIP4, SPON2, SPRYD7, SRGN, SRL, SRPK3, STOML2, STRIT1,
SVOP, TACSTD2, TBATA, TCP11X2, TEKT2, THRSP, THSD1, TMEM204, TMEM88, TNFRSF13C, TNMD, TRHR, TRIM55, TRPC1, TSLIG3B, TUBB8, VPS33A, WBP2NL, WDR38, WEE2, WFDC3, WFDC6, ZFP92, ZMYND10, ZNF503,
ZNF582, ZNF593OS, ZNF804B, ZZZ3

Silenced gene: HMGN5
